Gene list: Fingolimod (hydrochloride)_NCI-H1573
Species: Homo sapiens
Database: Harmonizome dataset Tahoe Therapeutics Tahoe 100M Perturbation Atlas
Description: Fingolimod (hydrochloride) perturbation in NCI-H1573 cell line (Tahoe Therapeutics)
Set type: drug perturbation
Association: gene-drug perturbation associations by differential expression of gene following drug perturbation
Measurement: gene expression by RNA-seq

Increased expression (100):
FAM13A, SPAG9, FHIP1A, NGLY1, ARRDC3, KMT2E, RBPJ, CAMTA1, NAMPT, HNRNPU, KCMF1, TMEM165, RICTOR, HELZ, SMG1, GSK3B, RUNX1, HOOK2, TPD52, UBA6, PPP6R3, UVRAG, ZC3H11A, SOD2, FNIP1,
ZFC3H1, SUCO, NDRG1, OGA, PAPOLA, RPS2, NCKAP1, USP9X, SRP54, PUM2, RNMT, HIVEP2, RNF145, ADAM17, ATP13A3, DNAJC3, DYRK1A, SEC31A, MYH9, KDM6A, HBP1, P4HA1, UBR5, ROBO1, NUP58,
SEC24A, WDR45B, DSCAM, PTPRJ, ARL8B, CYLD, MXI1, CNOT1, ERRFI1, PDE8A, NPTN, MARK3, ATG14, SQSTM1, PPFIA1, HYOU1, TMF1, TFG, TOP1, RAB7A, ARID2, DTNA, PDIA6, RBM39, P4HB,
NDE1, ANKRD10, ANO6, ECT2, HILPDA, WAC, SLMAP, MATR3, KDM2A, BNIP3L, PPP2R2A, HSPA8, ABTB2, CSNK1A1, RPS6KA3, PPP1CB, NPM1, TENT2, RAB6A, CASC3, SETD5, BRWD3, EEF1A1, H1-0, PPP1R15B

Decreased expression (100):
GAPDH, EGFR, MT2A, TMSB10, GPRC5A, TXNRD1, THSD4, CEACAM6, ASPH, RPL35A, OSMR, CXCL8, RPLP1, EFNA5, CYP24A1, S100A10, EGR1, ACTG1, SEC61G, PITPNC1, CST3, LOC112694756, CAV1, TPT1, RNF213,
GRAMD1B, PKM, FOXP1, PDE4D, CEACAM5, PHLDA1, SLC38A1, IFI6, HLA-B, AREG, RPS24, MT1X, STAT1, AKR1C1, HSP90AA1, RPL34, AGAP1, LDHA, LPP, KRT7, CCND1, EIF2AK2, MYL12A, RPS25, IMMP2L,
FTL, LRP1B, SMYD3, FTH1, S100A9, SLC38A2, STC1, PHLDB2, ENO1, RPL31, RPL37A, S100A11, SRGAP1, B2M, ZMYND8, DOCK5, TMTC2, RPL23, SLC7A11, PARP14, MKNK2, RPS19, KRT18, PATJ, YWHAB,
SHANK2, CALM1, RPLP2, RAD51B, SEMA3C, LGALS12, PLOD2, IER3, BPTF, MGST1, RPS8, VCL, KRT8, IGFBP3, PTPRM, ZBTB20, RPS29, COXFA4L3, LAMA4, RPL30, EXT1, RPS3, EIF4G3, ANXA2, S100P
